Lapatinib DB01259 human GSE16179 sample 2581
Homo sapiens, Enrichr library Drug Perturbations from GEO

Study: GSE16179
Set type: genes differentially expressed after treatment with a drug or compound
Resource: http://www.ncbi.nlm.nih.gov/geo/

Up-regulated or higher (214):
ALDH2, ALDH9A1, ANXA2, ANXA2P2, ARFIP2, ARPC3, ATP5F1A, ATP5MC2, ATP8B1, ATP9A, B2M, BABAM1, BCKDHA, BEX3, BKGD, BLNK, BSDC1, BTG1, C17orf58, CAMLG, CCNG2, CD164, CD24, CD63, CDH1,
CFL1, CHMP4C, CLIC1, CLTC, CMBL, COMMD3, COMMD6, CREB3L4, CTBP2, CTSL, CUTA, CYFIP1, CYP2B6, CYP2B7P, DCAF6, DCTN3, DDB1, DDR1, DDX17, DHX40, DSP, EEF1A1, EEF1A1P9, EEF1G, EEF2,
EFNA1, EGLN2, EIF3H, EIF3L, EIF4B, ERBB2, ERBB3, FAM21D, FBXL20, FOXO3, FTH1, FTH1P5, FTL, FXYD3, GABARAP, GATA3, GNS, GRB7, GRN, H2AC19, H2AC6, H2BC12, H2BC5, H3P6, HERPUD1,
HIF1A, HMGCS2, HMGN3, HNRNPA1P10, HSPA5, HSPB1, HUWE1, IGFBP4, KDELR1, KIAA0319L, KLHDC9, KLHL24, LAMP1, LAPTM4A, LASP1, LOC100506966, LXN, MAGED1, MAGED2, MALAT1, MFSD1, MIEN1, MIMS2, MIR21, MLPH,
MRPL33, MT-ATP6, MT-CO1, MT-CO2, MT-CO3, MT-ND2, MT-ND3, MT-ND4, MUC1, MVP, NACA, NCOA4, NDRG1, NDUFA8, NDUFB5, NDUFS2, NEAT1, NET1, NFKBIA, NOP53, NORAD, NPTN, NUPR1, ORMDL3, PABPC1,
PABPC3, PAPSS1, PCTP, PEBP1, PGAP3, PIM3, PPCS, PPIA, PRODH, PSAP, PSMD3, QARS, RAB13, RABAC1, RETREG3, RGL2, RPL12, RPL13A, RPL17, RPL18, RPL19, RPL23, RPL23A, RPL27A, RPL28,
RPL3, RPL30, RPL34, RPL37, RPL37A, RPL41, RPL7A, RPL9, RPLP0, RPLP1, RPP25L, RPS11, RPS17, RPS18, RPS19, RPS2, RPS24, RPS27, RPS3A, RPS4X, SAT1, SCARB2, SCGB1D2, SCGB2A2, SDCBP,
SEC16A, SEC31A, SELENOP, SERINC1, SERINC3, SERINC5, SIDT2, SLC2A10, SLC38A2, SMG8, SNHG19, SOX4, SPATA20, SPOP, SRP9, SUMF1, TBC1D3H, TBCK, TCN1, TFF3, TMBIM4, TMEM59, TNFSF10, TPT1, TSC22D1,
TSG101, TST, TSTD1, TXNIP, UAP1, UBB, UBC, UNC13B, VAMP8, VPS28, XBP1, YPEL2, ZKSCAN1, ZNF217

Down-regulated or lower (386):
ATP5MC3, DAZAP1, PSMD2, COPS9, RUSC1, TUBA1B, ANP32B, SNRPE, SEPHS2, PSMB1, GTF3C6, AIMP2, COPS3, CDCA5, UGDH, TRIP13, HINT1, DNMT1, CDC45, PTP4A2, CHCHD10, RPL27, TMSB10, HMGB2, NGRN,
OLA1, RPL6, DNAJA1, UQCRH, NOSIP, GMNN, STARD3, FDFT1, HSP90AA1, UBA52, RPL38, PRPF19, PRDX4, GSS, PRR11, MCM7, USP1, MT2A, RPSA, PSMA6, EPOP, HSPA1A, RALA, FAU, MYL6,
TRMT5, BLVRB, DKC1, AFG3L2, DHFR, LRRC59, PSME2, HSD17B10, SLBP, TRA2B, SFN, RNASEH2A, CYCS, SNRPD1, SHLD2, EP300-AS1, CBX3, HSPH1, CCT2, SKA2, TYMS, EEF1A2, NR2F6, GLO1, MT1X,
PSMC5, SCML2, UHRF1, TRMT112, KRT18, TRIB3, RTRAF, SLIRP, CLDN7, CALM1, CCND1, ATP5MG, ZWINT, RPS26, SRSF2, SAPCD2, NEDD8, ASF1B, RPL36, JPT1, ATP5F1E, EIF3K, CCT8, RFC4, PSMB6,
ACSL3, RPL5, SMG1P5, SETP4, TUBB4B, PSMB2, SBDS, UQCR11, LBR, HNRNPAB, CSE1L, MRPL36, EIF3B, GGCT, OAZ1, GINS1, ATP5ME, NAA10, BRI3BP, GNPNAT1, MRPL27, PFDN2, MELK, RPL7L1, ERH,
RBBP7, SNRPD3, RPS27A, CCT4, RPA3, COX7A2, RPF2, GARS1, MRPL3, SKP1, HMGCS1, ROMO1, YWHAG, EIF1AX, NAE1, STIL, SCO2, SNRPD2, DCTPP1, AURKA, PGAM1, GPX4, C11ORF48, RPS6, SLC25A5,
PFDN4, YBX1, POLR2L, SERF2, CACYBP, FOXM1, SRSF1, CISD3, DDX39A, NOL11, FBL, LPCAT1, CENPW, PSMC6, MRM2, PIGU, BOLA2, HDGF, IMP4, PTGES3, MCM2, EIF3D, RPS13, PRELID1, PARP1,
RPL22L1, SHMT2, MIF, NME1, MRPS17, IER2, COXFA4, PSMB3, ATP5PF, TUBB, MTHFD1, KARS1, ILF2, MARCKSL1, PA2G4, DYNC2I2, ORC6, IARS1, ALDOA, ATAD2, CKS1B, CENPU, RPL11, FDPS, COX8A,
KPNB1, EEF1D, RPL35, SCD, TUBB2A, NDUFS5, SNRPG, IPO7, DCXR, CCT6A, HSPD1, ITGAE, FANCG, EDF1, ETFA, FAM111B, CEBPB, SUB1, TSPAN13, DTL, H2AZ1, DRG1, PTMA, VPS4A, CDK2AP1,
SNRPF, DHCR24, SET, SOD1, STRA13, KRT19, SPATA2L, DROSHA, MRPL47, EIF4A1, ATP5MK, NPM1, RPL24, CDT1, SNRPB, EPN3, MCM3, COX6B1, NOP56, FEN1, NUCLEOLIN, C19orf33, SSRP1, RPS29, RPN2,
TUBG1, DEK, ELOB, NDUFS6, HNRNPH1, RPS8, POLD2, GTF3A, PHLDA2, NACA4P, PKM, BZW2, MT-ND6, UQCRC1, PSMG3, SEC61G, CCT5, AURKAIP1, TRIR, TPI1, AGR2, ECHS1, DBI, ACAT2, PARK7,
G6PD, SAC3D1, EPCAM, MIR1244-3, TAX1BP3, YWHAQ, C1QBP, NDUFB9, RPS21, LY6E, MAL2, PCNA, RPS14P3, POP7, RPS25, TXNDC17, TSLIG1, PSMD14, IDI1, PIGW, RPS9, SSR4, ODC1, NAXE, HSD17B7,
TUBB3, RAN, MCM6, CPSF3, NDUFAB1, ENDOG, RRM2, NDUFB1, MSMO1, TOMM5, HMGN1, NOP58, NOLC1, CHCHD2, MRPL52, DUSP4, NDUFB11, RACGAP1, TUBA1C, CCT3, LDHA, BASP1, RRM1, H4C3, NUCKS1,
BMP7, NDUFS8, RMI2, MEA1, SQLE, ZNF721, UQCRB, LDHB, UFD1, S100A16, PFN1, EIF4G2, UQCRQ, TPM3, BZW1, RPL36A, ATP5PO, RFC2, NCAPG, EIF6, HSPA8, ATP5F1B, TMEM97, NDUFA1, NTMT1,
NDUFB10, SEC13, GAPDH, PTMAP5, TUBA4A, ATP5MC1, CCT7, MRPL17, DUT, NDUFA6, VDAC2, NICOL1, CMC2, TIMM8B, RAE1, KPNA2, PPIF, ARPC2, NME1-NME2, ARPC5L, EBP, HMGN2, STOML2, PCLAF, TFRC,
SUMO2, PPP1CC, DBF4, TMA7, S100A6, TXNL4A, RPL8, H2AX, COX5A, SNRPA1, COLCA1
